Gene list: LPA2 An1
Species: Homo sapiens
Database: Harmonizome dataset DeepCoverMOA Drug Mechanisms of Action
Link: https://pubchem.ncbi.nlm.nih.gov/compound/24882686
Set type: drug perturbation
Association: gene-small molecule associations by differential expression of gene following small molecule perturbation
Measurement: protein expression by mass spectrometry

High expression (99):
GDF15 ALAS1 SPTBN5 SLFN5 PROS1 PDCD4 NRP1 NIBAN1 GATA2 SKIL SLC67A1 PCK2 ABCC3 PPP1R15A ZNF397 ADGRG1 PCBD1 RBCK1 SERPINE1 PIP ABCD1 ARSD TMC4 ABHD3 MSRB2
DLST DNAJB9 TRIM2 PLIN2 TJP3 ADIRF RNASE4 CTHRC1 KLF4 PCDH1 NQO1 KIF27 MT1X SLC1A4 PBXIP1 GCSH PLXNB1 C1QTNF3 PLAU TMEM263 AHNAK2 SLC7A11 SEMA3B CDKN1A KLK6
FHIT KIAA0232 DAP CLGN OLFM2 SEC24D SDHAF4 GPRC5C NOTCH3 SEC11C ALDOA PCBD2 PRG4 KIAA1191 ATM THSD4 VTN LTBP3 LRATD2 PLEKHA2 RBL2 NTSR1 FOXC1 PSAP APOLTP
CASP4 NDUFA11 ERN1 RBKS CCDC158 IFI35 CES2 TP53I3 UPP1 SH3D19 TNFRSF6B SLC25A39 ASS1 FDFT1 LRP11 H1-10 SNTB1 GET1 GGT1 CBR1 ALDH2 F5 ACSS2 GCLC

Low expression (99):
CPA4 PLK1 PCLAF PRR11 ZRANB1 SHCBP1 FOXM1 CCNB1 PTTG1 UBE2S KPNA2 F3 TOP2A BUB1 CDC20 HOXB7 KLHL23 UBE2C DLD AURKB ANLN SACK1D CCNB2 KIF20A CDC6
KNSTRN PSRC1 SUV39H1 CDKN3 RRM2 AURKA CTNNAL1 DLGAP5 GMNN SYTL3 TYMS GTSE1 RND3 TRIB1 CDCA2 SMTN KIF11 PLEKHH2 CLSPN KLHL21 ODC1 CDCA8 ESPL1 RACGAP1 MTFR2
CCDC34 MAST3 SKP2 INCENP ITGB1BP1 HMMR CCNA2 ECT2 RAD51 TRMO GAS2L3 UCK1 TTK SPAG5 KIF23 CEP55 CCND3 TPX2 TK1 BUB1B DKK1 SAPCD2 USP19 RAD54B KIF20B
MICA ARHGAP23 IL10RB PKMYT1 RAD51AP1 EXO1 BIRC5 PBK AEN UBE2T MKI67 KIF2C MYBL2 CDCA5 RNF145 DONSON KIF26A CENPE FAM111B ZMYND19 MOCS1 CDCA3 ASPM CDC7
